Organism: Homo sapiens
Source: Harmonizome dataset CMAP Signatures of Differentially Expressed Genes for Small Molecules
Set type: small molecule perturbation
Association: gene-small molecule associations by differential expression of gene following small molecule perturbation
Measurement: gene expression by microarray

Increased expression (99):
SFTPB RETREG1 LPAR1 CSF1 NPR3 KIR3DS1 TMCC2 ATP2B4 CLEC4M GDF5 ISL1 DDR1 NLRP1 TPD52L1 PLCD1 APBB2 MSC HDGFL3 ZEB1 SHB FLT1 FGF6 SVEP1 TCAF1 PRKAR1B
NOTCH4 PCLO KCNJ5 CHI3L2 TBC1D16 ALDOB NPY2R NRG1 SLC5A2 BTRC ULK2 MICAL2 DNAJC1 PCDHA6 TMPRSS6 LHPP ROBO4 HAP1 ATP10A OLFML3 GPATCH4 PDE8B CEACAM4 GSTA1 HFE
DSCAM SAMD4A SEMA7A EPHB3 SLCO1A2 LOXL3 BANK1 CFHR2 RPS6KA6 HRG TFF2 BAGE PHC3 NEU3 TEF PON3 COXFA4L2 ELAVL3 PLCH1 ABCB11 CSNK1E DRC4 TMEM144 H4C5 LMTK1
RIPOR2 MFAP3L MBOAT2 SEMA6B IGF2BP2 ARHGEF10 CFAP69 RNF17 RIMS3 SH3BP2 PXDC1 TMEM53 EGFR TTC21B THBS1 CFI ADORA1 FARP2 CDHR2 SNCG MYCL TUBG2 KANSL3 ZBTB17

Decreased expression (99):
- PDGFD (platelet derived growth factor D)
- FKBP5 (FKBP prolyl isomerase 5)
- EXD3 (exonuclease 3'-5' domain containing 3)
- NT5DC3 (5'-nucleotidase domain containing 3)
- SPAG1 (sperm associated antigen 1)
- ZNF668 (zinc finger protein 668)
- LPAR2 (lysophosphatidic acid receptor 2)
- THRAP3 (thyroid hormone receptor associated protein 3)
- TMEM134 (transmembrane protein 134)
- A1CF (APOBEC1 complementation factor)
- MAP3K1 (mitogen-activated protein kinase kinase kinase 1)
- BBC3 (BCL2 binding component 3)
- SLC27A5 (solute carrier family 27 member 5)
- HIRA (histone cell cycle regulator)
- BBS10 (Bardet-Biedl syndrome 10)
- RTL10 (retrotransposon Gag like 10)
- HINFP (histone H4 transcription factor)
- MFSD11 (major facilitator superfamily domain containing 11)
- PLEKHM2 (pleckstrin homology and RUN domain containing M2)
- TFPT (TCF3 fusion partner)
- ABHD18 (abhydrolase domain containing 18)
- TNFRSF8 (TNF receptor superfamily member 8)
- RNF125 (ring finger protein 125)
- PRRG4 (proline rich and Gla domain 4)
- ZNF215 (zinc finger protein 215)
- PIAS3 (protein inhibitor of activated STAT 3)
- CCDC106 (coiled-coil domain containing 106)
- MED22 (mediator complex subunit 22)
- GINS4 (GINS complex subunit 4)
- FKBP14 (FKBP prolyl isomerase 14)
- ANP32A-IT1 (ANP32A intronic transcript 1)
- SUZ12P1 (SUZ12 pseudogene 1)
- S1PR4 (sphingosine-1-phosphate receptor 4)
- TIMM50 (translocase of inner mitochondrial membrane 50)
- MKS1 (MKS transition zone complex subunit 1)
- BCL7C (BAF chromatin remodeling complex subunit BCL7C)
- AMT (aminomethyltransferase)
- KLK5 (kallikrein related peptidase 5)
- MAP6D1 (MAP6 domain containing 1)
- RHOBTB2 (Rho related BTB domain containing 2)
- CTSV (cathepsin V)
- HOXA1 (homeobox A1)
- ZNF652 (zinc finger protein 652)
- PPP1R3C (protein phosphatase 1 regulatory subunit 3C)
- ASGR2 (asialoglycoprotein receptor 2)
- SNAI1 (snail family transcriptional repressor 1)
- ERO1B (endoplasmic reticulum oxidoreductase 1 beta)
- SLC2A6 (solute carrier family 2 member 6)
- DIP2A (DIP2 acetate--CoA ligase A)
- FCHO1 (FCH and mu domain containing endocytic adaptor 1)
- TEDC2 (tubulin epsilon and delta complex 2)
- KDM5C (lysine demethylase 5C)
- GATC (glutamyl-tRNA amidotransferase subunit C)
- VCPIP1 (valosin containing protein interacting protein 1)
- PHC1 (polyhomeotic homolog 1)
- NSD1 (nuclear receptor binding SET domain protein 1)
- RELB (RELB proto-oncogene, NF-kB subunit)
- GUSBP3 (GUSB pseudogene 3)
- RASSF1 (Ras association domain family member 1)
- GTF2H3 (general transcription factor IIH subunit 3)
- SLC1A3 (solute carrier family 1 member 3)
- PARP12 (poly(ADP-ribose) polymerase family member 12)
- UNC119 (unc-119 lipid binding chaperone)
- RETN (resistin)
- XRCC2 (X-ray repair cross complementing 2)
- LRRK1 (leucine rich repeat kinase 1)
- KCNMB1 (potassium calcium-activated channel subfamily M regulatory beta subunit 1)
- TRPV2 (transient receptor potential cation channel subfamily V member 2)
- RFWD3 (ring finger and WD repeat domain 3)
- MRTFB (myocardin related transcription factor B)
- DHRS9 (dehydrogenase/reductase 9)
- IFIT3 (interferon induced protein with tetratricopeptide repeats 3)
- DNAL4 (dynein axonemal light chain 4)
- SH3TC1 (SH3 domain and tetratricopeptide repeats 1)
- TET3 (tet methylcytosine dioxygenase 3)
- POLM (DNA polymerase mu)
- ABHD17B (abhydrolase domain containing 17B, depalmitoylase)
- TEP1 (telomerase associated protein 1)
- MRPL28 (mitochondrial ribosomal protein L28)
- ZNF232 (zinc finger protein 232)
- TNFRSF10D (TNF receptor superfamily member 10d)
- INO80D (INO80 complex subunit D)
- PRKAB2 (protein kinase AMP-activated non-catalytic subunit beta 2)
- TPST1 (tyrosylprotein sulfotransferase 1)
- FAM168B (family with sequence similarity 168 member B)
- CALCOCO1 (calcium binding and coiled-coil domain 1)
- IKZF5 (IKAROS family zinc finger 5)
- TRAPPC14 (trafficking protein particle complex subunit 14)
- PHACTR4 (phosphatase and actin regulator 4)
- ZNF264 (zinc finger protein 264)
- DOCK4 (dedicator of cytokinesis 4)
- ZNF91 (zinc finger protein 91)
- DBF4B (DBF4B-CDC7 kinase regulatory subunit)
- DDN (dendrin)
- GPATCH2L (G-patch domain containing 2 like)
- SALL2 (spalt like transcription factor 2)
- RUSC2 (RUN and SH3 domain containing 2)
- STEEP1 (STING1 ER exit protein 1)
- CPTP (ceramide-1-phosphate transfer protein)

Gene set: fulvestrant-6165
